FGFR2 knockdown 96h PC3
Homo sapiens, Enrichr library L1000 Kinase and GPCR Perturbations

Set type: genes differentially expressed after knockdown, knockout, mutation or overexpression of the named gene
Resource: https://clue.io/

Up-regulated or higher (300):
ABCD2, ABI3BP, ACO2, ACOXL, ACTB, ADAMTS20, ADAMTS7, ADGRF1, ADRA1A, AKAP10, AKAP6, AP4E1, APOL5, ARID5B, ARSD, ASB4, ATF5, ATP6V1D, AVPR1A, B3GALT5, B4GALT1, BAIAP2L2, BBS9, BMP3, BOK,
BPESC1, BPY2, BRSK2, C13ORF41, C1QL1, CASKIN2, CBFA2T2, CBLB, CCDC22, CCIN, CCNG2, CCT8L2, CDKN2B, CDY1, CELF3, CFAP68, CGGBP1, CHRND, CLCA3P, CPLX2, CPNE6, CRELD2, CRHR1, CRHR2, CRYBA1,
CRYGA, CXXC4, CYP2U1, DECR1, DMRT1, DNAH6, DUSP21, ECHDC3, EDA, EDN3, ELP3, ERC1, EXOC6B, FAM120C, FAM135A, FAM13C, FAM149B1, FBXO4, FCGR1A, FN3K, FOXA2, FOXB1, FOXL1, G3BP2, GAB1,
GABRB3, GARNL3, GCM2, GFI1, GGA1, GGCX, GID4, GIPR, GNG13, GNRHR, GON4L, GPKOW, GPLD1, GPR12, GPR157, GPR85, GRID2, GRIK2, GRIN1, H2AC14, H2BC17, H2BC5, H3C12, H4C4, H4C7,
HAND2, HCRTR1, HES2, HHLA2, HMGCR, HNF4A, HNF4G, HSD3B1, HTR4, ICOSLG, IFNA1, IFNA8, IFNW1, IFRD1, IL26, IMPG1, INPP5K, ITSN2, JAK3, JPH2, KCNE1, KCNH1, KCNK13, KCNQ4, KCNV2,
KLF17P1, KLHL9, KRT35, KRTAP1-3, KRTAP9-9, LAP3, LGALS14, LHCGR, LILRA1, LILRA5, LIMK2, LOC100127886, LOC100130354, LOC100131825, LOC100505870, LOC729164, LRRC3, LRRFIP1, LTB4R2, MAEA, MAML3, MAPK4, MAU2, MINDY3, MIOS,
MISP, MLNR, MMP26, MOGAT2, MOS, MROH9, MTMR10, MTMR12, MTRF1, MVP, MYF5, NDUFS2, NECAB2, NEUROG3, NOX3, NPFFR1, NPHP1, NPM1, NPVF, NPY4R, NSUN7, NUDT7, OCM2, OPRD1, OR10H2,
OR10J1, OR11A1, OR2F2, OR2J2, OR2J3, OR2W1, OR3A1, OR7A17, OSGIN1, OTOF, PAPOLB, PCDH11X, PCDHA9, PCDHB8, PCDHGA11, PDE6C, PDIA2, PGRMC1, PHEX, PLAAT2, PLCH2, PLEKHA6, PLEKHA8P1, POMT1, POR,
POU6F2, PPARA, PPFIBP2, PPIA, PPY2P, PRDM5, PREPL, PRKG1, PRMT8, PSG3, PTPN21, PURG, PVT1, RAB9BP1, RASAL2, RAVER2, RBBP5, RBM22, RFPL1, RNF216, RORB, RPA4, RPL13A, RPL24, RPL7,
RPS16, S100G, SCN7A, SCNN1B, SCO2, SCRT1, SEC14L3, SLC12A4, SLC13A4, SLC1A7, SLC35A2, SLC35F5, SLC4A10, SLC4A5, SLC66A3, SLC6A2, SLC9A3, SMG7-AS1, SNX13, SOX14, SP3P, SPEF1, SQSTM1, SRF, SRY,
SSTR1, SSUH2, ST8SIA3, STAM2, TACR1, TBX1, TCF7, TDRD1, TEF, THPO, THRB, TIMP1, TLL1, TMEM238L, TMOD2, TNK1, TNNI3K, TP73, TPT1, TRIM17, TRMT9B, TRPC5, TRPC6, TTC22, TTC31,
USH2A, USP27X, USP53, UTF1, VENTXP1, VGLL1, VHL, VPS53, VWA7, ZBTB40, ZFP2, ZNF225, ZNF234, ZNF391, ZNF440, ZNF471, ZNF549, ZNF674, ZNF749, ZNF768, ZNF780B, ZNF81, ZP2, ZSWIM1, ZXDB

Down-regulated or lower (300):
TTTY2, H1-1, H3C3, IFNA6, LPAL2, RAB28, KCNA2, TIMM8A, MCF2, ADRB3, ORC2, LOC100128640, MAPKAPK5-AS1, ZNF76, PKD2L1, OR52A1, MSL1, ITFG2, LOC100507164, IRS4, MTNR1B, PHC3, DLGAP2, MADCAM1, AVPR1B,
AFF2, CHRNE, VAMP5, CACNG5, ZC3H13, GPR50, SLC25A31, SERPINA4, HAUS5, PIK3CG, KLHL1, LOC100507619, WRNIP1, FAM66D, MAP4, FANCI, MIR600HG, ST7L, RHO, GLP1R, CYLD, ACRV1, PRY, GSN-AS1, MAP1S,
TLX1, LILRP2, VEZT, NCKIPSD, KIR3DX1, TROAP, DNAAF8, MTMR8, CAPN11, KIR2DS2, NUP54, ACTL7B, PA2G4, CUL3, HINFP, ZFYVE21, DHFR, UNKL, GFRA1, DUX4L8, CR1, ZNF324B, IFNA7, MTNR1A, PDCD5,
TUB, KHDC4, NPHS1, TLR6, AP3M2, MKRN2, RUNX2, RPL22, CST8, PBRM1, ZNF142, SUV39H1, HNRNPA2B1, TMEM87A, LRRC37BP1, GPRC5D, MBOAT7, GRIN2B, VPS13A, ARR3, OR10H1, SNTB2, HOXB8, GUCY2D, FOXE3,
EXOSC2, AGRP, IPO9, KIR2DS3, TRBV10-2, ACAP2, RFC5, SETD3, KRT76, CEP85, LINC00474, PTDSS2, CYP2A7P1, PKNOX1, TIMELESS, ALDH8A1, GPR107, LIMK1, FAAP24, STK16, GK2, ADH7, TCP10L3, TAS2R14, HTR7P1,
ODF1, NKIRAS2, PAX3, CDC25C, IL5RA, SIRPB1, HMGB1, LCAT, DNMT3L, ZNF221, HRH3, HIVEP3, LINC00837, CDCA3, TNP2, FXN, ZNF132, GOLGA6A, IL36G, RAD54L, DCTN5, TEDC2, PCNX2, NRF1, GNAT2,
FLT3LG, NPY2R, AMELY, OR7C2, GSTT4, CYRIB, DIAPH2-AS1, CROCC, MBD2, SCIN, ZNF639, KLF12, EFR3B, WASHC5, PLAC4, RPS18, ZFR2, GP6, PTPN9, SCNN1G, RPS2P45, TBL1Y, CYLC1, CHRNB3, HYDIN,
OR7C1, YWHAH-AS1, SMC2, CATSPERG, SMG6, CNOT4, E2F1, MCM3AP, TBX6, COPS7B, MAST2, ROM1, PRM2, STIL, SRSF2, TSSK1B, IL22, PSRC1, PCNA, CYLC2, ZNF835, ACTG1, E2F4, RPS28, RFC4,
RRH, CFAP70, TRIP12, POU4F2, AMELX, RPS23, SLC34A1, WRAP73, UTY, FSHR, IGHG1, ABCC8, RPRD1A, PKMYT1, BCL2L10, RPLP2, NCR1, KIR3DL1, U2AF2, GRIP1, SF3A3, SAP30, TAF6L, TYMS, TXNRD2,
BTBD7, BTN2A3P, LYZL6, ADAM5, AKIRIN2-AS1, OR5I1, COLQ, RPA2, PCSK7, EYA3, COQ7, LINC01711, CDC45, CNGB3, RPL10A, CTNNA3, VPS11, LOC730227, CHAF1A, SCAND2P, HJURP, LMAN1L, MIR622, PRORP, BMP8B,
SSTR4, GSG1, TNK2, RPS20, PRKCA, FANCC, GJA9, OGG1, TSPY1, MINAR1, SIGLEC6, TBC1D2B, CCDC70, UBR7, SPN, TRAV8-3, ACSBG2, ADCY10, DISC1, BLOC1S1, ADAM20, DNAH3, PGP, RNF186, ADAM3A,
QTMAN, SNX29, FANCA, SMCP, BCL9, KIF2C, OR2B6, ELK4, AKAP5, DHPS, ZNF236, LOC647070, ENOX2, LOC644450, ARIH2, XIST, CDADC1, XRCC3, MRPS18C, TFDP3, AGTPBP1, ZNF668, SH3TC2, OR1F2P, GBX2
